# TBC1D16

Organism: Homo sapiens
Source: CM4AI KOLF21J CRISPRi Gene Perturbation Atlas, Harmonizome

Up-regulated genes (174):
ABCC9, ABCG4, ACKR1, ACYP2, ADAD2, ADAMTSL5, AIPL1, AQP8, ARHGAP20, ARL14EPL, ARPP21, ASIC3, ATXN10, AXDND1, BANF2, BLZF1, BMPER, BSX, C11orf91, C15orf62, C1orf141, C8orf74, C9orf57, CA6, CALHM5,
CAMKK2, CCDC198, CCDC27, CCDC83, CCER1, CCNB3, CD68, CERS3, CFAP99, CGB7, CHAD, CKAP5, CLDN34, CLIP4, CLXN, CMKLR1, CRIP1, CYP26B1, CYP2W1, CYP51A1, DIO2, DOLK, DRD2, EPB41, EPX,
FATE1, FBXL8, FBXO31, FDFT1, GAB1, GALNT6, GATA5, GC, GH1, GJB3, GJC2, GK3, GLB1L2, GLIPR1, GPR179, GPR22, GPRASP3, GRIN1, HAGH, HK3, HMGCS1, HTR3C, HTR6, ICAM2, IFNL4,
IL12A, INSRR, IQCF1, KCNA5, KIAA1755, KLK12, KRT80, LGI1, LMOD2, LOC114841035, LOC124904542, LPL, LRRC8C, LRTM2, LY6K, LYL1, MEIS2, MFAP4, MIP, MMP19, MOS, MRPL43, MYL7, NCCRP1, NDUFAF7,
NELFE, NHLRC1, NLRP3, NPBWR1, NPNT, NT5DC4, NUTM2A, NWD1, NYAP2, OR1R1, OR7C1, OR9H1, OVCH2, P2RX7, PARP3, PCDH19, PCNX2, PHOX2A, PIGZ, PNMA6F, POP5, PPP1R27, PRR35, PRSS54, RAB3GAP1,
RHAG, RHOJ, ROPN1L, RPA1, SGCA, SIT1, SLC34A1, SLC35G5, SLC5A11, SLC6A12, SLC6A13, SMIM10, SNAI2, SOWAHB, SPINK14, SRL, STAP1, STX10, SVOP, SYCP1, TAS2R1, TAS2R10, TAS2R19, TBATA, TEX35,
TIGIT, TMEM86B, TMPRSS3, TNFRSF6B, TOPAZ1, TPSB2, TRAF3IP3, TRMT44, TTC21A, TTC29, TTC9, TTI1, TXLNB, TXNDC8, UBE2T, VAMP3, VWA7, WFDC10A, XKR3, XPO5, ZMYND12, ZNF324B, ZNF556, ZNF654
